Organism: Rattus norvegicus
Source: Enrichr library DrugMatrix
Set type: genes differentially expressed in rat or human cells and tissues after a compound
Resource: https://ntp.niehs.nih.gov/drugmatrix/

Up-regulated or higher (286):
Baz1b Fam98a Mrps12 Bnip3l Msl1 C1qbp Gars1 Atg16l1 Smap2 Cdk1 St3gal5 Cxcl12 Tceal8 Wapl Prmt2ip Jak3 Dennd5a Bpgm Ythdf1 Triobp Rnps1 Angel2 Rbis Tardbp Ckap5
Glul Ube2r2 Tmed9 B3GNT1 Mrpl28 Itpa Cdipt Ywhah Usp33 Nup107 Cdh1 Rbbp7 Zdhhc16 Atp5f1a Immt Bzw2 Trappc13 Prps1 Haus4 Gata1 Ctbp1 Atp5mc3 Stmn1 Rpl6 Sptlc1
Git2 Kel Son Stt3b Wdr13 Uqcrh Pnp Mthfd2 HIAT1 Mrfap1 Xpo1 Rpl32 Commd8 Gusb Afg3l2 Tsen34 Ankmy2 Sumo3 Hnrnpk Wbp2 Ptpn6 Adam15 Mrps33 Pmvk Spcs3
Tagln2 Hnrnpm Alad Ndufb8 Minpp1 Dnmt1 Mkrn1 Kdelr2 Rfc1 Serbp1 Hmbs Tmem256 Tpm2 Rpia Clp1 Cdc50a Nup93 Rsad2 Mgmt Rpl21 Carhsp1 Dnpep Ndufa3 Cltc Ehd1
Ybx3 Uba2 Pum3 Pan3 C1qa Gpbp1 Fundc1 Mier1 Rsl1d1 Uhrf2 Guk1 Kmt2c Atg12 St3gal6 Tmem50a Macroh2a1 Tubb4b Lyar Nme2 Itm2c Tm9sf2 Dync1li2 Fgl2 Osgep Racgap1
Lyl1 Eif5 Ap2m1 Lsm14a RGD1564906 Fcgrt Fancd2 Vdac3 Glod5 Casp2 Rps6 Urod Fbxw5 Dhx38 Tfrc Psme4 Mphosph8 Luc7l2 Cd2bp2 Eif5b-ps1 Cops4 Cmss1 Pus1 Wdr1 Mif
Mknk1 Tmed7 Akap17a Fcna Diaph1 Rps8 Fth1 Rrm1 Orc6 Bckdhb Clns1a Msl2 Arhgef3 Mfn2 Otud4 Hmgn1 Pacc1 Ldha Zc3h15-ps3 Lig1 Gripap1 Mki67 Rbpms2 Prr13 Ndufa5
Tcp1 Chmp5 Cic Rassf5 Dnajc15 Eri1 Pcbp1 Snrpel1 Gnb1 Cr1l Emc10 Nufip1 Sf3b3 Slc40a1 Xpo7 Cdkn2c Hspe1 Gstp1 Lsm5 Dync1i2 Zfp36l1 Ubl3 Psmc2 Cggbp1 Zfp36l2
Ccl6 Samd9 Slc30a9 Zfand6 Rbm8a Ttc13 Cnot10 Fbl Gpsm3 Anp32e Skap2 Ankrd10 Cebpd Brd7 Dhx16 Notch2 Atp6ap2 Ttyh3 Ece1 Alas2 Mtarc2 Tnc Phb2 Rbbp6 Cdca8
Rbm10 Tbce Sdcbp Clk4 Ptcd3 Fen1 Cnot9 Cdv3l1 Mta2 Dnajc9 Rpl23 Arl2bp Cdk11bl1 Asb6 Slc39a8 Gmfg Cln6 Lypla2 Ube2j2 Chordc1 Rbm17 Arrb2 Stard7 Chchd3 Nme1
Ddx54 Nek7 Ankrd13c Cenpt Psmd2 Txnip Vdac2 Mogs Sfpq Cavin2 Rps3a Pop7 Tpt1 Ints13 Cib1 Etnk1 Mmp14 Flna Bzw1 Stk38 Txn1 Rmi1 Rnf10 Actl6a Kcnn4
Ctla2a Fbxo7 Rab24 Nup210 Sod1 Arhgap11a Syvn1 Cep85 H1f0 Pik3cd Nsun2

Down-regulated or lower (314):
Abhd14b, Abtb2, Acp5, Acta2, Acyp1, Adam10, Adgre5, Adora1, Adora3, Adra1b, Adra1d, Adra2b, Akap4, Alox15, Alox5ap, Alpk3, Amfr, Anapc15, Anxa1, Apoa1, Araf, Arf5, Arhgap8, Arhgdib, Arpc1b,
Asic3, Asns, Tat, Atp1a3, Atp1b3, Atp5f1d, Atp5mc2, Atp5pb, Atp6v1c1, Baat, Babam2, Bach1, Banf1, Bcas2, Bloc1s2, Brd2, Bsg, Btg2, Ca2, Cabp7, Calm2, Capn15, Capn9, Ccng1, Ccr5,
Cd320, Cd36, Cd37, Cd48, Cd53, Cd63, Cd74, Cdc25b, Cdc42, Cdkn3, Chrna1, Chst10, Cmtm7, Cndp1, Cnn2, Cnot2, Cnot8, Cnpy3, Coa5, Col9a2, Copz1, Cotl1, Cox5a, Creg1, Crmp1,
Csrp1, Ctsz, Cyb5a, Cyp1a1, Cyp1b1, Dapk1, Ddx6, Deaf1, Degs1, Dek, Dhrs1, Dhrs11, Dohh, Dpf1, Dstn, Dusp14, Dusp2, Dynll1, Ebf1, Eef1e1, Efnb3, Eif4a1, Eif4e2, Emb, Emc6,
Exoc3l4, Ezh1, F5, Faap24, Farsb, Fcnb, Fech, Fermt3, Fmnl1, Folr1, Foxa3, Gabarap, Gatad2b, Gda, Gdi2, Ghdc, Gldc, Grik5, Grm7, Gss, Gsta2, Gypc, H2ax, Hal, Hck,
Hemgn, Hipk1, Hmga2, Hmox1, Hnrnpa1, Hnrnpf, Hopx, Hp, Hpn, Hrk, Hspa5, Hspa8, Iah1, Ibsp, Id3, Idh3g, Inhbe, Iqgap3, Isca2, Katnbl1, Kcna2, Khk, Kifc1, Kmt2b, Lage3,
Lamp1, Lamtor1, Lbr, Lcn2, Lcp1, Lgals3, Limd2, LOC366772, Lrba, Lrg1, Lsp1, Ltb4r, Lyz2, Maf1, Mag, Map2k5, Mbd3, Mcpt1, Mgat1, Mgat3, Mmp9, Mob1a, Mov10, Mpp1, Mpst,
Mrps5, Msrb1, Musk, Mxd3, Myh9, Ncaph2, Ncoa3, Ndufb10, Nipsnap1, Nkg7, Nlgn2, Nop53, Npc2, Nptxr, Nrbp1, Nudt21, Nxt1, Or7a38e, Orm1, Ostf1, P2rx2, P2rx7, P4hb, Pabir1, Padi3,
Papss1, Pcmtd2, Pcna, Pcsk7, Pcyt1a, Pecr, Pfkl, Pgk1, Pgls, Pglyrp1, Phospho1, Pip5k1c, Pkd2, Pklr, Plac8, Plbd1, Pld2, Pnrc2, Polr2c, Polr2i, Ppm1f, Ppp1ca, Ppp1cc, Ppp1r18, Ppp4r3a,
Prelid1, Prf1, Prg2, Prph, Prpsap2, Psma1, Psmd3, Psme1, Pth2r, Ptpn7, Pycard, Rab11b, Rab4b, Rabl6, Rack1, Rai14, Rapsn, Rgr, Rhoc, Rhog, Rnaset2, Rpl10, Rpl10a, Rpl12, Rpl29,
Rpl39, Rps10, Rps11, Rps17, Rrp7a, RT1-Da, S100a4, S100a9, S100b, Sars1, Scn4a, Sdf2l1, Selenop, Selenow, Septin5, Serp1, Serpina3m, Serpini2, Sert1, Setd1a, Slc14a1, Slc4a1, Slc6a18, Slc7a7, Slk,
Slpi, Smad5, Smco4, Smim14, Snx3, Sparc, Srgn, Srsf5, Stmp1, Stx1b, Tacr1, Taldo1, Thpol1, Tmcc2, Tmem86a, Tnf, Tnfsf12, Tp53, Tpm4, Tprg1l, Tpsb2, Trak2, Trim28, Trir, Tspan8,
Ubqln1, Ubqln4, Ucp2, Use1, Usp2, Usp7, Vim, Vipr1, Vom2r40, Vps51, Ybx1, Ypel3, Ywhag, Zranb3

Set: 5-Fluoro-2'-Deoxyuridine-54 mg/kg in Saline-Rat-Bone marrow-5d
